Oxaliplatin_Hs 766T
Homo sapiens, Harmonizome dataset Tahoe Therapeutics Tahoe 100M Perturbation Atlas

Oxaliplatin perturbation in Hs 766T cell line (Tahoe Therapeutics)

Set type: drug perturbation
Association: gene-drug perturbation associations by differential expression of gene following drug perturbation
Measurement: gene expression by RNA-seq

Increased expression (100):
MYH9, PLEC, MSN, PODXL, SMAD3, MACF1, MYOF, BCL2L1, LOC112694756, DOCK5, MKI67, APLP2, TGM2, PALM2AKAP2, DST, B2M, MPRIP, CPNE1, ITGA3, HNRNPA2B1, SRRM2, HIVEP2, EEF2, FOXP1, CD44,
BCAR3, NONO, AMOTL1, MBNL1, TMSB4X, FLNA, LAMA5, SOX13, RPL37, AOPEP, HLA-B, NUMA1, PLXNA2, CRIM1, YBX1, SH3PXD2A, CMIP, PTK2, ACTN1, RPL3, FLNB, NCOR2, JAG1, BLCAP, KRT8,
ASPH, TPM3, HSPG2, RPL11, HLA-C, FOXO1, PKM, APP, CEP250, LAMC1, NRG1, HSPA8, HSD17B2, ACTN4, LDHA, CENPF, SPTAN1, TNS4, HNRNPH1, PRKDC, MT2A, SULF2, CD59, ITGB4, PRELID3B,
HUWE1, ITGA6, DDAH1, ZMIZ1, SLTM, HNRNPU, TXNRD1, KRT6A, DUSP4, KRT14, SMC1A, SEPTIN9, ARHGAP23, TINAGL1, ADAR, KIAA0040, POTEF, EIF2AK2, HSP90AA1, EEF1G, NAB1, HNRNPA1, ARGLU1, SVIL, PICALM

Decreased expression (100):
TIMP3, CD55, MTSS1, GAPDH, HSPA5, ABI3BP, IL1RAPL1, ALCAM, NDRG1, RAI14, SCD, STC1, MEF2A, HSP90B1, S100A10, PHLDB2, ERO1A, PSD3, NAMPT, ST3GAL6, CLU, PALLD, PTMA, SQLE, EMP1,
ATP1B1, GNAS, SLC35F3, MINDY2, KIAA1217, HM13, IFIT2, SEC31A, TAF1D, LDLR, RBM39, PDGFB, WASF2, ITCH, MBOAT2, ARL6IP1, ZMYND8, ADAMTS16, RABGEF1, TAX1BP1, TMEM165, COPB1, TM4SF1, GARS1, H1-0,
RAB1A, KCNMA1, LRRFIP1, SAMD9, RPS6KA3, OXR1, SULF1, THBD, TMEM263, KDM3A, FUT8, AHNAK, ARF1, JMJD1C, CDK13, KLF6, CBFA2T2, CALU, ZRANB2, KDM5B, PPARG, ZFP36L1, NAV2, OSBP, GBE1,
TMEM123, ITGA2, CLDN1, TRAM1, FN1, BZW1, GOLGA4, RPL34, PTPN14, RCOR1, PNRC1, LMAN1, AP3B1, RTN4, FNDC3A, FBXO11, ARFGEF2, CUL4B, SLCO1B3, SMURF1, WDFY2, ADAMTS6, CNOT2, ZMYM2, IARS1
